Organism: Homo sapiens
Source: Harmonizome dataset CM4AI KOLF21J CRISPRi Gene Perturbation Atlas
Set type: gene perturbation
Association: gene-gene perturbation associations by differential expression of gene A following perturbation of gene B
Measurement: gene expression by RNA-seq

Increased expression (240):
DRC1, APBB1IP, NT5DC4, TPPP2, MYO1A, APOL1, ABTB1, PRSS36, EPHA10, OR13A1, TEKT5, ADIRF, PCDHA2, PTGER2, ITIH4, ITIH2, ERICH6B, ITGAD, MS4A12, UGT1A8, P2RX6, FOLR1, GJB3, UCN2, DNASE1L2,
PLCH2, PDYN, ADGB, OTUD6A, FAM90A1, ZNF467, CA1, NRAP, GABRA6, PCDH8, TMEM72, PRG2, SMCO1, BTBD16, RNASE3, RNASE6, KRTAP5-7, SLC10A6, GPAT2, HES2, RTP3, HMX3, C1GALT1C1L, GNG13, CRX,
GALNT5, CUBN, SPP2, NPC1L1, TRIM10, EPCIP, SPATA22, LY6H, SELL, OR2F2, SLC22A8, CCDC42, ZAR1L, FGFBP2, PKD2L1, FMO1, ASB11, CD8B2, OR52P1, GLYATL1B, ODAPH, CCDC187, RAB6D, PTH1R, PNLIPRP2,
C7orf57, CDK5R2, TMPRSS11A, CLEC12A, NR1H4, SLC6A3, SIGLECL1, MPEG1, SLC46A3, IGFL2, CFHR1, MS4A6E, LIPJ, PRR4, KCNT1, C1QTNF8, NHLRC1, DMBX1, OR51B5, SLC35D3, RAB44, IGFL3, STOML3, MYF6, RBM24,
AQP6, HTR1B, PRSS54, OR10R2, P2RY13, FZD1, PRR15L, SLC6A20, STAB1, NUTM2B, POTEI, DES, COX8C, ITGB2, SYNE3, LRRC46, TFAP2A, ADGRA1, TAF7L, PRPH, NRIP2, CPA3, LY96, MBOAT4, HGFAC,
S100A12, NOBOX, RSPH10B, BCL2L15, TGM4, SKOR2, CLEC18A, TRAF3IP3, IL33, TMEM255A, SULT2A1, TRIML1, SPINK9, CRTAM, PCDHGB2, MAB21L1, TBC1D10C, PPP1R27, KLHL41, TRIM7, TSPAN19, AQP1, PRAP1, FOXP3, CNR2,
LRRC31, FCAR, TEX35, KAZALD1, ACKR3, RPA3, EGFLAM, FOSL2, PSTPIP1, C5AR1, PRKD2, WDR77, FABP12, FMC1, OVOL2, CDC20, APC2, PON3, CAMKK1, ZSWIM7, USP34, VPS37C, OR2AG2, SKIC8, ARFIP2,
LRWD1, GOLGA4, HSD17B10, KIF3A, C1orf115, FOS, VAMP8, ADAMTSL1, A2ML1, CPA6, CCN3, TTLL2, USF2, FKBP6, ITPR2, NFAM1, PRELP, GNLY, CRIP1, SLCO2B1, QPCTL, FEM1A, SDHAF4, ERBB2, GRWD1,
ZNF121, NFE2L2, ACSL5, XKRX, CISH, GPR20, ITGAM, NXPH4, TNFSF9, CDHR4, DCST2, PLEKHF2, TMEM167A, FBF1, CYRIA, CLEC2D, ZBTB10, S100A13, MUL1, MVB12A, CASC3, TMEM158, SHOC1, LIG4, COXFA4,
APH1B, KLHL32, SGTA, KANSL1, DCUN1D1, CCZ1B, E2F6, MUC16, BPTF, SS18L2, GABRG3, CKAP2L, DOP1B, IPO11, EME1

Decreased expression (108):
LHX6, TMEM100, CD160, CDKN2B, BMP1, LRRC56, CEP295NL, C11orf87, CXCL1, HBZ, NMUR1, XAF1, SLC26A8, PROZ, GATA3, S100B, SLC45A2, NPNT, AXDND1, AKR1D1, OASL, FAM153A, CHADL, YIPF7, ZNF831,
TTC9B, LAMB4, DUSP13B, C17orf107, IDI2, KDM6B, REX1BD, LPL, FRZB, PRRX2, FAM78A, MAST4, CPLANE1, ADRA1D, MACROH2A2, GABRB1, DUSP7, SQSTM1, MORN1, FANCE, KCTD17, UTP20, PIGO, OTUB1, PSMB2,
CD74, CARD14, VEGFD, ASXL1, ADI1, SLC13A5, SLCO3A1, ASTE1, DSE, SRSF5, CLP1, SNRPB2, PLCZ1, PIH1D2, KLB, C2orf42, INCENP, GPATCH4, RRAGD, CBFA2T3, STK31, TAPT1, IL15RA, TTC29, GPR82,
TMF1, PLOD3, CHST9, SERF1B, CDK8, C14orf132, ZNF688, HERPUD1, MAP10, CPSF7, DHRS7, GSN, CAMKV, PNPT1, INO80D, CCDC200, PRPF31, ACSL6, VPS26C, HS6ST1, SGCD, FAM32A, YY1, SYNDIG1L, FCSK,
MRPL10, UQCC4, TMEM108, NDUFS1, USP21, PRKD3, STIP1, RBMS1

Gene list: HMX1
